# TATDN1

Organism: Homo sapiens
Source: CM4AI KOLF21J CRISPRi Gene Perturbation Atlas, Harmonizome

Up-regulated genes (296):
CD8B, SSTR3, XPO6, P2RX3, AGXT2, ANGPTL3, CDH22, GSTM2, CLDN9, MUC22, PANK2, STK35, EMCN, CD300LF, TINAG, FOLR1, IFT70B, CAMK2D, PRAM1, RAPSN, FKBP1C, ZNF787, LGI1, GTF2A1L, PRKG1,
SPATA25, KCNJ11, RIPK3, TUBB8, ZNF556, NPR3, TAGLN, IRGM, TAF9B, STAG3, ZC3H12D, SELENOP, IL19, ERVV-2, GDF7, RPA4, TF, TEAD1, MED14, ZNF675, H2AC1, F5, LRRTM4, C2CD4D, TMPRSS6,
DMBX1, CHRNA6, SCN10A, DPPA3, OR56B2, DCST2, FOXC1, GJB3, OXER1, CXCR4, COPS7A, FAU, FIGNL1, PLA1A, TRIM29, MST1R, BPNT2, OSGIN1, CCDC87, MAPKBP1, PCDHGA7, DPP4, FUT6, SERPINB8, ERICH3,
ACTL6B, COL15A1, GRIN2A, ZNF492, BLNK, ARHGAP15, PRPH, PDCD1, CD19, CCDC38, HMGCLL1, FXYD2, CERKL, CSAG3, POU2AF1, SLC35B4, RGS21, TRIM55, GBP3, ZNF19, PLEKHG4B, RNF17, PIGN, MSMP, SPI1,
HTD2, FAM20C, DAZL, RGMA, GFI1, NDRG1, SLX1B, CNTFR, TEKT2, JAK1, SERPINB10, NPY2R, RHOJ, TUBA1A, IP6K3, MYH13, SP7, HPS4, SPATA22, SELPLG, POU5F2, TAF1B, QRFP, LY9, PCDHA2,
ANTXRL, PRELID1, ST6GALNAC1, NAPSA, PEAK3, PDAP1, PF4V1, ADGRE1, PPBP, LTF, CES3, ARRB1, GOLGA8J, SGK2, LOC107986837, DNAJB7, IFITM10, LRTM3, RFFL, SHBG, CALHM3, ELOA2, KCTD4, DNAJB13, LGALS4,
CIMAP1D, RAB4A, C1QTNF12, SAG, ZPBP, DMRT1, CIDEA, CHCHD6, ACSM5, PSMA8, NR0B1, S100Z, OR5P3, DNAI4, GPR12, SELE, SCG5, PI16, CTNNA2, CLIC5, H4C12, BAHCC1, ACTL10, OTP, H4C13,
SPMIP3, LPAR5, CCAR1, SH3TC2, PCDHGB3, ACKR1, CHMP6, ERFL, EOMES, PGF, PDZRN4, GPD1, WNT4, GRIN1, HK2, PCDHAC2, MS4A4E, TRIM15, UBA7, FTO, ZNF410, LYNX1, OR52E5, STX11, LRRC43,
PPP1R14D, MDFIC2, KCNMB1, TRPC7, RELN, ZNF134, FBXO36, NIPSNAP3B, OR7C1, LRRC61, ZIC4, WNT16, HPS1, SLC6A12, KPNA6, SLC30A4, FDX1, GJB1, KIF1A, TYRP1, ID2, KCNS1, SLC22A10, WDR19, DNASE1L2,
ZNF766, SLC25A36, SLC16A5, BLOC1S1, IER5L, ZNF285, ANAPC2, TMCC1, POTEE, ALX4, SLC34A1, CPLX1, SMIM5, TJP2, SPMIP9, RGS8, BTNL8, LMOD2, MEMO1, MAP6, ALB, HIGD1C, FOSB, FGF6, POLA2,
DENND1A, NAGS, POC1B-DUSP6, DUS1L, TMEM132D, CORO6, CPVL, HES4, EBLN2, CNOT7, UBE2Q2, GABRA4, PYCR3, FMO2, ZNF804B, FTL, CHRNG, LOC124903317, GPR83, ZAR1L, DNAAF6, HBA1, ODF4, ARR3, NT5DC3,
CATSPERH, EPHB3, CCDC70, GDI1, CRAMP1, TLR6, GCNT3, CASP2, TAS2R30, DEFB109B, KCNC2, SHISA8, CSF3R, NRROS, PRR22, CELA3B, GAGE10, MPHOSPH6, TSPAN19, THPO, NMUR2
